Organism: Homo sapiens
Source: Harmonizome dataset LINCS L1000 CMAP CRISPR Knockout Consensus Signatures
Set type: gene perturbation
Association: gene-gene associations by differential expression of gene A following perturbation of gene B
Measurement: gene expression by L1000 assay

Increased expression (250):
GAPDH, TACSTD2, ISG15, PEG10, KRT7, PLK2, HSPA1A, S100A8, KRT23, KRT19, ANXA1, S100A9, MYO1B, ARHGAP29, IFI27, SERPINB2, AREG, S100A11, IFIT1, TM4SF1, H2BC5, PERP, LCN2, SPATS2L, ANXA3,
GADD45A, EMP1, PLAAT4, VTCN1, PLAAT3, LYN, EZR, CYP4B1, MYOF, CRABP2, TGFA, CITED2, IPO13, F2RL1, WASL, STC2, HEBP2, CXCL8, BIK, CCNG2, IER5, ATP6V1C1, AMOTL2, KRT14, KLHL24,
IFI6, H2AC6, RPS27L, CST6, POLG2, SGK1, CTSD, ANXA4, RIN2, MGLL, DEFB1, PFDN4, ASS1, DUSP11, PNN, DUSP10, SNAI2, MX1, UCP2, SQLE, FLRT3, H1-2, PTK2B, KLK10, TXN,
SLC2A6, TRIM22, OLFML2A, NT5E, GULP1, PMAIP1, DNAJA1, RGCC, IRS1, TFRC, TIPARP, WASF1, AHR, FTH1, STC1, SLPI, VAMP8, ASAP2, MCM2, C21orf91, UBR5, AGAP1, H2BC12, RIPK2, ZNF706,
CDKN1A, MYCN, ELF4, SWAP70, HMOX1, ADAM10, IFNGR1, NEU1, LRRFIP1, WSB1, FXR1, EGFL6, DOCK9, IFT57, FOLR1, KLK7, PLAU, AGRN, TPP2, CTNND1, SAT1, AHNAK, CMAHP, RGS16, CA12,
IFI44L, ZNF195, MRPL18, KLK11, JAG1, OPN3, MARCHF6, TRAM1, SMYD3, CD58, ANKRD12, TSPO, INHBB, UPK1B, MTX2, PLXNA1, ADGRF5, ARMCX1, SAMD9, FNDC3B, WFDC2, CAV2, ZFP36, SMURF2, PIK3CA,
SPATA20, PPL, SLC38A2, TTC9, KLK5, KRT8, SLC31A2, SCGB2A1, CD55, MEIS1, YPEL5, ATF3, FGD6, FABP5, MDM2, NBPF10, MECOM, CFB, RSRP1, OGT, UBE2L6, DMXL2, ARMCX3, AKAP9, SNAPC1,
GOLT1B, SC5D, HSPA6, EFNA1, ADAM9, MAFB, CSPP1, OSBPL3, PRNP, TFPI2, SH3BP4, EFHD1, NCK1, LY6E, TPPP3, IFI44, HDAC9, KRT17, SLC6A14, RNF7, LGALS3, TPM1, HERC6, CSTA, S100A4,
DRAM1, PPP1R15A, IL1RN, SYNE3, KRT18, STX3, USP25, MVP, DTX4, PROM1, AZIN1, FOSB, PDP1, TMEM126B, SLCO3A1, IL1R1, FRS2, ANGPT2, TMEM243, LMO2, DMTF1, CLTB, C2, STS, RNF44,
GOLGA8A, RALA, TCTA, PILRB, DNAJC6, ARID1A, KCNK1, PICALM, IFT25, FAIM, PAPSS1, SMURF1, CDH11, DNMT3A, SH3GLB1, INSR, SCPEP1, SOX4, ITSN2, ZC3HAV1, RAB9A, PTPRE, RAP2B, SP100, GALNT3

Decreased expression (250):
CHEK2, USP7, SNCA, PRUNE2, CDC20, SLC6A8, SERPINE2, SORBS1, CXCL12, IL7R, TMEM158, DES, FABP7, JCHAIN, BIRC5, C1R, FABP1, FBLN5, H1-0, ENO2, PLN, PRDX2, PLA2G2A, ACTC1, TNC,
EPHB2, NUCKS1, ECI2, PBX1, SRPX, DACH1, DCXR, HMGCS2, CD2, SUB1, ERAP2, LTF, FCER1A, IFRD2, P2RY14, NES, ITK, CD52, LYZ, IGF1, ABCA8, PLP1, PRKACB, JAM3, RNASE6,
GZMB, NTS, OLFM4, ALDH1A2, DHRS11, PRKCA, EIF4EBP1, PCSK1N, ANXA6, CCNF, PCSK1, LAGE3, IL33, BIN1, GPR171, AKAP7, SLC26A3, DLGAP5, CCL19, TAL1, HBD, RFC2, UBE2S, RNASEH2A, IL2RG,
HLA-DPA1, PDE4D, CD247, MOXD1, SMARCD2, GIMAP4, AURKB, SPCS3, SYNM, CD8A, PRMT1, CXCL9, DMD, TSPAN8, H2AX, CCR5, GSTT1, ACTA1, IGFLR1, UNG, FHL1, NID1, ID4, KIF20A, CXCL14,
IL13RA2, PDLIM3, GPM6B, GZMA, TAF15, MYOT, CPA3, A2M, IRF8, HSPB7, PRF1, AK4, RBM38, ASH2L, TFF1, TMSB15A, GNAO1, PDLIM5, IKZF1, HPGD, CPVL, LCK, FOXM1, GPM6A, KLRB1,
CEACAM5, PUF60, LTB, GARS1, LCP1, RUBCNL, CPS1, SLN, HMG20B, ADH1B, SMTN, ASF1B, H1-10, NME4, NFASC, LARS1, RAD23A, TEAD4, SAMSN1, MYBPC1, TXNIP, CD27, SCRG1, SLC37A4, CD40,
PRKD3, GRIA2, PGAM1, OIP5, PTPRZ1, ARHGEF12, ATP8A1, DNASE1L3, EPAS1, CCR2, GZMK, JMJD6, COQ8A, P4HB, SLC27A2, HMBS, IL2RB, GSTA4, IL15, CDCA4, CCL5, DEFA6, TCIM, SNRPB, DEFA5,
NMT2, DNAJA3, U2AF1, CLU, SLC47A1, MOCOS, MYH2, HBB, TCEAL2, MAP7, EPB42, MYBL2, DCHS1, WNT5A, BACE2, PIN1, TMEM38B, TARP, ACE2, DIRAS3, LDB3, CD69, AGT, MAP3K5, CDH17,
SI, LMOD1, PSIP1, CD3E, GIMAP5, ALDOC, IMPA2, C7, FTO, ARNT2, IER2, NUSAP1, NEBL, ALAS2, CCNA2, VOPP1, TIMM17B, NEK2, SPOCK2, MAOB, CSRP3, GPR65, DPYSL3, MCM5, ECHS1,
NR3C1, HEPH, MAN1C1, C1S, GIPC2, GPR18, ALOX5AP, PSAT1, ADAT1, NANOG, CDCA3, NDUFA9, GLIPR1, CXCL13, LIG1, CA9, SLC25A11, TLCD3A, NDN, NTRK2, DIXDC1, CLCA1, F3, NR1I2, ACP5

Gene list: SIPA1L3
signal-induced proliferation-associated 1 like 3.  (NCBI Entrez Gene Database, 23094)
Link: https://ncbi.nlm.nih.gov/gene/23094
